# EDA2R

Organism: Homo sapiens
Source: Harmonizome dataset LINCS L1000 CMAP CRISPR Knockout Consensus Signatures
Set type: gene perturbation
Association: gene-gene associations by differential expression of gene A following perturbation of gene B
Measurement: gene expression by L1000 assay

ectodysplasin A2 receptor. EDA-A1 and EDA-A2 are two isoforms of ectodysplasin that are encoded by the anhidrotic ectodermal dysplasia (EDA) gene. Mutations in EDA give rise to a clinical syndrome characterized by loss of hair, sweat glands, and teeth. The protein encoded by this gene specifically binds to EDA-A2 isoform. This protein is a type III transmembrane protein of the TNFR (tumor necrosis factor receptor) superfamily, and contains 3 cysteine-rich repeats and a single transmembrane domain but lacks an N-terminal signal peptide. Alternatively spliced transcript variants have been found for this gene.[provided by RefSeq, May 2011] (NCBI Entrez Gene Database, 60401)

Increased expression (250):
RPS4Y1, OLFM4, LCN2, TACSTD2, ZBTB18, S100A8, CSGALNACT1, PLN, H1-0, NUDT9, EIF1AY, DDR2, BLNK, SORL1, ALCAM, CYP1B1, LRIG1, ADIRF, TSPYL5, CASP2, SFRP1, WASHC4, RNF167, CTBP2, FIS1,
S100A9, LMNB1, WDR7, FKBP14, DCXR, STXBP2, IGFBP2, ZFPM2, CAMP, CAPN1, SSBP2, PLXNB2, PRKAR2B, MPO, IL7R, IDH2, MKNK2, PDGFRL, SNCA, ADAM9, EIF5A, CTSZ, MAOA, NT5E, MYBL1,
RAPSN, EPHX1, HNRNPA0, ADD3, LEFTY1, CHST15, GPSM2, ZFP36L1, MMP7, TMT1A, GALNT7, ACP5, ZCCHC14, ASPN, CRYM, FAIM, TFPI2, GNG11, DPEP1, KIAA0930, AHCY, TCL1A, RAG1, POU2AF1, CYRIA,
S100A12, LSM5, TPM2, COQ8A, ALOX5, DIPK1A, GCA, MMP9, AZU1, SLC43A3, CLEC11A, KDM5D, MICAL2, THEMIS2, HMGCR, TERF2, PLBD1, PDIA3, AQP9, CD9, AP2S1, RPS6KA2, PKD2, TGFA, SERPINA1,
PABPC4, METRN, SFRP4, BAX, AFF1, CRISP3, DEFA4, CSF3R, SPARC, GPX1, FCN1, LRRFIP1, FADS1, FAM111A, IFI30, G0S2, CYBB, CADPS2, FOXO1, ANXA3, PTPRE, SLC44A4, LTF, SLC5A6, PTGES,
RUVBL1, FAM171A1, DGKZ, GNPTAB, RAP1GAP2, VPS51, SH3YL1, POLR2I, ELANE, SYNE1, SLC3A1, SRC, INSR, NXN, PID1, SPOP, NBL1, LTB, HELLS, ARG2, ADGRE5, TRIM28, ASRGL1, VPS13C, ZNF423,
MYH10, HCK, CUX1, PSD3, CEACAM6, LYZ, NFIB, USP22, C5AR1, FBXW7, CCNF, RTN3, BANK1, STIMATE, LYN, ATP6V0D1, MYBL2, MCM7, AKAP1, SNAP23, CTDNEP1, NQO1, SCNN1A, TAF15, ACSM3,
CDS1, PCP4, RAD23B, XK, PCCA, LDB3, STK38, PPP3R1, PDE4A, MT1E, GLG1, GREM1, DPT, MYO5C, MAZ, CIAPIN1, C1orf115, PLA2G12A, TBL1XR1, MPP1, GUCY1A1, PRKACB, LILRA2, GOLM1, ESRP2,
TCL1B, HBB, MUC1, NPM3, APMAP, NUPR1, COL14A1, UBAC1, YKT6, GPER1, PLXNB1, FGR, SYNE2, RNPS1, KLF2, ARHGAP29, SPINT1, LEPR, GSTP1, PHF20, INSIG1, FUS, RRS1, VPREB3, BPI,
NRGN, FANCI, ARRB2, AMFR, GBE1, EI24, GRINA, SIRPA, TMC5, LBR, TWSG1, INTS1, REG3A, NMU, KIFC1, AREG, EFEMP1, ZDHHC7, ACAT2, H1-10, GCHFR, ZHX2, FAM149A, CIAO3, EPHB4

Decreased expression (250):
IFI27, IFI44L, IFIT1, FABP5, CXCL10, AIM2, MX1, TNFSF10, MAP7, SPRED2, ISG15, CXCL14, IFI44, OAS1, ASS1, INHBB, IFI6, CADM1, MXRA5, TENT5A, SPATS2L, DLK1, SPRY1, XIC, ADGRG2,
PSMD10, CLEC2B, ITM2A, RALB, FCGBP, AMH, COMMD3, RHOBTB3, SUMO3, SMPDL3A, MX2, C1QB, GAL, ARHGEF3, C1QA, POSTN, CST1, CHI3L2, TXLNA, A2M, CALML5, CXCL13, DENND1B, PIEZO2, ELL2,
HSPA1A, TOX, ABCG1, CD59, SELENOP, TM4SF1, HSD17B2, RBM34, KRT17, IFIT3, DUSP2, BEX3, KRT14, ANOS1, ARMCX6, CP, AKR1B10, PRL, COG7, LAPTM4B, TCTA, FAM30A, LGALS8, SNHG14, CHMP2B,
HOPX, SPINK2, CXCR4, PPIC, RGS1, OAS3, REEP5, ABCG2, BTG3, ANGPT1, TLK2, RGS13, L1CAM, SNAI2, ADAM28, TUBB2B, CD36, ZC3HAV1, LCP2, RSAD2, FUT8, COL15A1, MEN1, NRCAM, MARCKSL1,
CD69, SLC27A2, EIF5, CGA, GCH1, OAS2, CXCL11, CD34, EGR2, MRPS30, KYNU, DHRS2, SPRY4, IRF7, SLC39A6, LXN, CCDC90B, HPGD, CST4, PTHLH, HERC6, VPS72, KRT1, C3, FABP4,
ATP5F1C, THBD, OASL, RIGI, ALOX5AP, PON3, INPP4B, SPINK5, PIP, GNA13, GMFG, EDN3, PEG10, SPRY2, RTP4, PFDN4, MET, ENPP2, VSIG4, RHOH, CAMK2N1, RET, KRT10, RNFT1, CNOT4,
EPB41L3, DNAJB9, AVIL, FBXO11, TUBB2A, CHGB, PPA1, RHOA, GNAI1, RTN2, RAB33A, DDX60, TYRP1, IVNS1ABP, RAB32, XAF1, NES, AKR1C3, TGFBR2, CDA, CEACAM1, OXTR, ITPRID2, AMDHD2, MAST4,
GPC3, SOX10, PRSS23, HMGCS2, SULT1C2, SLC35G2, CHI3L1, SERPINI1, NDFIP1, DKK2, POP5, CA12, SLC39A14, TSKU, DSG1, TMEM185B, COMMD10, LGALS3BP, HPGDS, SERPINB3, FRZB, MEIS1, KBTBD11, BATF, NVL,
ABCC3, SH3GLB1, CD163, CREM, KLF4, MTSS1, COX7A2, RAB1A, BEX1, JAM3, FN1, MDH1, RNF128, MARCKS, DCTN6, TANK, IMPA1, PDLIM1, ALG13, MIR22HG, PCBD1, TRIB2, PLA2G2A, PCK1, RBPMS,
CLCA4, TDO2, PERP, KLF6, TRAPPC3, GTF2B, RAB9A, ENO2, PDZD2, RELB, STAM, LASP1, SLCO2B1, ZIC1, RNF14, RPL10, TARBP1, CX3CR1, CCDC86, GPX3, PELO, DNAJA1, CSTB, ACOT13, ERBB3

Link: https://ncbi.nlm.nih.gov/gene/60401
